Negative regulators of the IFN pathway in BV-2, IFN-β (Interferon beta) 40.0 IU/ml
Mus musculus, BioGRID ORCS

To screen for negative regulators of the IFN pathway the authors used Bst2 (tetherin), a cell surface protein induced by type I IFNs, to select cells with high IFN pathway activity and then looked at sgRNAs enriched in this population suggesting that KO of the hit gene resulted in increased IFN pathway activity

Cells: BV-2 (Microglial Cell Line)
Setup: Cytokine exposure, 16 Hours, IFN-β (Interferon beta) 40.0 IU/ml
Phenotype: protein/peptide accumulation
Library: Asagio (mouse) (CRISPRn, knockout, Cas9)
Format: Pool, phenotype screen
Genes scored: 200
Analysis: MaGeCK
Study: Ma H (2020), PMID 32156810

Hits (200):
- Batf3: MaGeCK Score 2.51e-05
- Cmas: MaGeCK Score 7.54e-05
- Mrps24: MaGeCK Score 0.000126
- Rrm1: MaGeCK Score 0.000176
- Ahr: MaGeCK Score 0.000226
- Slc35a1: MaGeCK Score 0.000277
- Tsg101: MaGeCK Score 0.000327
- Exosc4: MaGeCK Score 0.000377
- Fgf5: MaGeCK Score 0.000427
- Slc35a2: MaGeCK Score 0.000478
- Dpm2: MaGeCK Score 0.000528
- Gale: MaGeCK Score 0.000578
- C1qbp: MaGeCK Score 0.000629
- Pigv: MaGeCK Score 0.000679
- Stn1: MaGeCK Score 0.000729
- Gm13043: MaGeCK Score 0.000779
- Spryd3: MaGeCK Score 0.00083
- Dhps: MaGeCK Score 0.00088
- B4galt1: MaGeCK Score 0.00093
- Gpn1: MaGeCK Score 0.000981
- Rps18: MaGeCK Score 0.00103
- Cog1: MaGeCK Score 0.00108
- U2af1: MaGeCK Score 0.00113
- Wdr18: MaGeCK Score 0.00118
- Cpsf3: MaGeCK Score 0.00123
- Wdr74 (WD repeat domain 74): MaGeCK Score 0.00128
- Hspa8: MaGeCK Score 0.00133
- Cyp4f17: MaGeCK Score 0.00138
- Pigo: MaGeCK Score 0.00143
- Atp5pd: MaGeCK Score 0.00148
- Scrt2: MaGeCK Score 0.00153
- Polr3d: MaGeCK Score 0.00158
- Lst1: MaGeCK Score 0.00163
- Uso1: MaGeCK Score 0.00168
- Dyrk1b: MaGeCK Score 0.00173
- Snapc5 (small nuclear RNA activating complex, polypeptide 5): MaGeCK Score 0.00179
- Zfp598: MaGeCK Score 0.00184
- Ran: MaGeCK Score 0.00189
- Rplp0: MaGeCK Score 0.00194
- Rplp1: MaGeCK Score 0.00199
- Wee1: MaGeCK Score 0.00204
- Tsr2 (TSR2 20S rRNA accumulation): MaGeCK Score 0.00209
- Eif3b: MaGeCK Score 0.00214
- Hgs: MaGeCK Score 0.00219
- Rpa3: MaGeCK Score 0.00224
- Tbcc: MaGeCK Score 0.00229
- Cdk1: MaGeCK Score 0.00234
- Nme6: MaGeCK Score 0.00239
- Cdc37: MaGeCK Score 0.00244
- Psmc4: MaGeCK Score 0.00249
- Ppp2r1a: MaGeCK Score 0.00254
- Gapdh: MaGeCK Score 0.00259
- Pigyl: MaGeCK Score 0.00264
- Rpl4: MaGeCK Score 0.00269
- Gne: MaGeCK Score 0.00274
- Scfd1: MaGeCK Score 0.00279
- Cab39: MaGeCK Score 0.00284
- Eogt (EGF domain specific O-linked N-acetylglucosamine transferase): MaGeCK Score 0.00289
- Prr14l: MaGeCK Score 0.00294
- Ethe1 (ethylmalonic encephalopathy 1): MaGeCK Score 0.00299
- Rangap1: MaGeCK Score 0.00304
- Cdc42bpg: MaGeCK Score 0.00309
- Lfng: MaGeCK Score 0.00314
- Rbpjl: MaGeCK Score 0.00319
- Sf3b2: MaGeCK Score 0.00324
- Mgat2: MaGeCK Score 0.00329
- Gpn3: MaGeCK Score 0.00334
- Cstf3: MaGeCK Score 0.00339
- Sox12: MaGeCK Score 0.00344
- Gadd45gip1: MaGeCK Score 0.0035
- Vmn1r159: MaGeCK Score 0.00355
- Slc25a34: MaGeCK Score 0.0036
- Klk1b5: MaGeCK Score 0.00365
- Prickle1: MaGeCK Score 0.0037
- Slc39a11: MaGeCK Score 0.00375
- Hars2: MaGeCK Score 0.0038
- Ndufs8: MaGeCK Score 0.00385
- Gabrg2: MaGeCK Score 0.0039
- Ccbe1: MaGeCK Score 0.00395
- Pelo: MaGeCK Score 0.004
- Wdr75: MaGeCK Score 0.00405
- Ddx41: MaGeCK Score 0.0041
- Eif3g: MaGeCK Score 0.00415
- Amot: MaGeCK Score 0.00425
- Potefam3b: MaGeCK Score 0.0043
- Cltc: MaGeCK Score 0.00435
- Hnrnpa3: MaGeCK Score 0.0044
- Chmp4b: MaGeCK Score 0.00445
- Tyrobp: MaGeCK Score 0.0045
- Plrg1: MaGeCK Score 0.00455
- Tm9sf2: MaGeCK Score 0.0046
- H3c13: MaGeCK Score 0.00465
- Nans: MaGeCK Score 0.0047
- Rhox2d: MaGeCK Score 0.00475
- Cc2d1b: MaGeCK Score 0.0048
- Sfswap: MaGeCK Score 0.00485
- Chmp3: MaGeCK Score 0.0049
- Yars1: MaGeCK Score 0.00495
- Dhx37: MaGeCK Score 0.005
- Pigb: MaGeCK Score 0.00505
- Hoxc6: MaGeCK Score 0.0051
- Eif3k: MaGeCK Score 0.00515
- Hopx: MaGeCK Score 0.0052
- Dhx35: MaGeCK Score 0.00526
- Rad21: MaGeCK Score 0.00531
- Brix1: MaGeCK Score 0.00541
- Clnk: MaGeCK Score 0.00546
- Gemin4: MaGeCK Score 0.00551
- Vps26a: MaGeCK Score 0.00556
- Xylt1 (xylosyltransferase 1): MaGeCK Score 0.00561
- Slc18a2 (solute carrier family 18 (vesicular monoamine), member 2): MaGeCK Score 0.00566
- Cdc123 (cell division cycle 123): MaGeCK Score 0.00571
- Krtap4-25: MaGeCK Score 0.00576
- Zdhhc17: MaGeCK Score 0.00581
- Ociad1: MaGeCK Score 0.00586
- Cstf1: MaGeCK Score 0.00591
- Eif1: MaGeCK Score 0.00596
- Rad50: MaGeCK Score 0.00601
- Nr0b2: MaGeCK Score 0.00606
- Dio3: MaGeCK Score 0.00611
- Banf1: MaGeCK Score 0.00616
- Ntrk1: MaGeCK Score 0.00621
- Sh3bgrl3: MaGeCK Score 0.00626
- Rbm19: MaGeCK Score 0.00631
- Med10 (mediator complex subunit 10): MaGeCK Score 0.00636
- Zfp771 (zinc finger protein 771): MaGeCK Score 0.00641
- Cend1: MaGeCK Score 0.00646
- Rhot2: MaGeCK Score 0.00651
- Or2n1b: MaGeCK Score 0.00656
- Vmn1r223: MaGeCK Score 0.00661
- Grin2c: MaGeCK Score 0.00666
- Ddx19a (DEAD box helicase 19a): MaGeCK Score 0.00671
- B3galt4: MaGeCK Score 0.00676
- 3110009E18Rik: MaGeCK Score 0.00681
- Ubap1: MaGeCK Score 0.00686
- Dtx2: MaGeCK Score 0.00691
- H2ab3: MaGeCK Score 0.00696
- Ppil4: MaGeCK Score 0.00702
- Vps18: MaGeCK Score 0.00707
- Eif3e: MaGeCK Score 0.00712
- Tpd52: MaGeCK Score 0.00717
- Mcl1: MaGeCK Score 0.00722
- Glis3: MaGeCK Score 0.00727
- Kif21b: MaGeCK Score 0.00732
- Kansl2: MaGeCK Score 0.00737
- Iffo1: MaGeCK Score 0.00742
- Nup62: MaGeCK Score 0.00747
- Vmn2r62: MaGeCK Score 0.00752
- Sval2: MaGeCK Score 0.00757
- Isca1: MaGeCK Score 0.00762
- Slc60a2-ps1: MaGeCK Score 0.00767
- BC005624: MaGeCK Score 0.00772
- Xlr3a: MaGeCK Score 0.00777
- Cog8: MaGeCK Score 0.00782
- Gucd1: MaGeCK Score 0.00787
- Lemd2: MaGeCK Score 0.00792
- Fbxo6: MaGeCK Score 0.00797
- B9d2: MaGeCK Score 0.00802
- Rfc4: MaGeCK Score 0.00807
- Zc3h7b: MaGeCK Score 0.00812
- Hmgb3: MaGeCK Score 0.00817
- Mms22l: MaGeCK Score 0.00822
- Dact3: MaGeCK Score 0.00832
- U2surp: MaGeCK Score 0.00837
- Agap2: MaGeCK Score 0.00842
- Mrpl17: MaGeCK Score 0.00847
- Rbm25: MaGeCK Score 0.00852
- Pcdhb7: MaGeCK Score 0.00857
- Ier5l: MaGeCK Score 0.00862
- Cables2: MaGeCK Score 0.00867
- Rab7: MaGeCK Score 0.00873
- Pgap1: MaGeCK Score 0.00878
- Ttc27: MaGeCK Score 0.00883
- Ifna1: MaGeCK Score 0.00888
- Mpdu1: MaGeCK Score 0.00893
- Ppie: MaGeCK Score 0.00898
- Elob: MaGeCK Score 0.00903
- Rpain: MaGeCK Score 0.00908
- Srp68 (signal recognition particle 68): MaGeCK Score 0.00913
- Eaf1: MaGeCK Score 0.00918
- Slc17a5: MaGeCK Score 0.00923
- Neu1: MaGeCK Score 0.00928
- Birc3: MaGeCK Score 0.00933
- Gm12253: MaGeCK Score 0.00938
- Or52e5 (olfactory receptor family 52 subfamily E member 5): MaGeCK Score 0.00943
- Cbx6: MaGeCK Score 0.00948
- Slc6a12: MaGeCK Score 0.00953
- Iigp1c: MaGeCK Score 0.00958
- Klf13: MaGeCK Score 0.00963
- Filip1l: MaGeCK Score 0.00968
- Repin1: MaGeCK Score 0.00973
- Plekha3: MaGeCK Score 0.00978
- Snapc4: MaGeCK Score 0.00983
- Sp110: MaGeCK Score 0.00988
- Khsrp: MaGeCK Score 0.00993
- Atp11c: MaGeCK Score 0.00998
- Ahsa1: MaGeCK Score 0.01
- Or10u4: MaGeCK Score 0.0101
- Cog6: MaGeCK Score 0.0101
- Mtrf1l: MaGeCK Score 0.0102
